# Mir-21 Decoys Tumor Impair GSE148684 1

Organism: Homo sapiens
Source: Enrichr library RNAseq Automatic GEO Signatures Human
Set type: genes differentially expressed between conditions of a GEO RNA-seq study

Up-regulated or higher (250):
NLRC5, KCNG1, SLC22A3, TOM1, PCOLCE2, DMBT1, TGFB1I1, ANKH, C1S, FN1, LIMA1, RARRES1, ZBED2, TGFBR2, TRIM22, MAGED4B, SLC2A12, ZBTB47, PIK3IP1, IL11, TCEA2, ATP2A3, ANGPTL4, TSC22D1, PYROXD2,
CREB3L1, CFI, TGFBI, COL4A6, RHOB, COL4A2, ZNF853, TMEM98, HLA-B, TNS1, TIMP2, LTBP4, EBF4, MRC2, SULF2, SNAI1, RASA3, CTSH, MDGA1, BEAN1, THY1, IGFBP5, SNAI2, ATP13A2, ITPRIP,
GABARAPL1, H6PD, SMOC1, GAS6, FLI1, BHLHE40, ARL4D, LBH, FBXO32, THBS3, ECM1, TNC, DOK1, IGFBP7, FIBCD1, LOXL2, TPRG1L, ZNF503, BMP1, MFGE8, SDS, ANXA8L1, OXCT1, FAP, GLIPR2,
KALRN, ABLIM3, DNER, STRA6, FHOD3, PLXND1, ARSD, DCLK1, SMIM3, SPOCD1, EFEMP1, VMP1, PITPNC1, RUNX3, SARM1, PTPN22, CDK5R2, STMN3, MPP1, PDLIM7, RHOU, ACO1, SNAP25, FSTL1, TRIM8,
MIMS2, AKR1B15, TFPI, ITGB3, CREG1, OSBPL6, VDR, VIM, TP53I3, BACE1, SMOX, TUBA1A, NT5E, BEGAIN, COL4A5, LXN, TOX2, IFFO1, NEFL, ANPEP, TTLL3, MMP2, PODNL1, SSBP3, HTRA1,
RBMS3, GNG4, NDRG1, GOLGA7B, SPEG, IFI16, ADAM23, LPCAT2, ARSI, LRP10, SLC16A3, COL5A1, PPP1R3C, CHPF, MDK, DUSP1, DKK3, HOXB9, PLAT, DACT1, ADAMTS7, SDC1, C3orf80, DLG3, ITGA11,
MEGF8, IGFL3, VEGFA, CCN2, CORO2B, CNN3, PARP3, NLRP1, CCDC71L, MATN2, PMEPA1, DPYSL3, MOXD1, SCG2, SORCS2, BDKRB2, TGM2, TMEM59L, RARB, NTRK3, MYL9, HLA-C, ZNF862, POPDC1, SDSL,
STAT2, ARHGEF40, PLPP4, MAP6, MCAM, HDAC5, SPHK1, FURIN, LTBP3, SRPX, NKX3-1, P2RY6, SPRED3, GBP1, NFIX, ITPKB, CCDC80, BTG1, PID1, PTK2B, VSTM2L, MARCKS, CD82, JUNB, FOXD1,
GABRA5, C1RL, PDCD4, ATOSB, CCN4, MKNK2, C1R, ACKR3, ZNF703, CRMP1, SERPINE2, CREG2, RUNX2, LGMN, SSC5D, MSX2, RECK, IL6, POM121L9P, HOXA5, CALCOCO1, P4HA3, ANTXR2, THBD, SLC25A37,
TFPI2, DDIT4, CAT, PTPRE, PRNP, FOXP1, HOXA3, CRTAC1, CYP26B1, COL4A1, ANXA8, PRSS23, DDAH1, GSTO2, ZCCHC24, TAGLN, MFAP2, SEZ6L2, LTBP1, ADAM19, EFNB3, PLPP3, PELI2, BHLHE41, SLC25A29

Down-regulated or lower (250):
ABCC4, ABCF1, ABCG2, ABLIM1, ADM, AGR2, AGTPBP1, AJUBA, AKR1C2, AMOTL2, ANK1, ANXA10, AP1S3, APOH, AREG, ASB4, ASPNAT, AURKA, B3GNT3, B4GALT4, BAAT, BCCIP, BCL2L1, BCO1, BIRC3,
BMPR1B, BRI3BP, BUB1B, C12orf75, C1orf116, CA12, CA8, CACYBP, CAPN15, CCDC198, CCDC85C, CCDC86, CCNB1, CCND1, CCT5, CCT8, CDA, CDC45, CDC6, CDCA7L, CDH1, CHAF1B, CHORDC1, CLDN1, CLUH,
CNKSR2, CNKSR3, CPLX2, CPS1, CRYZ, CTNNAL1, CYCS, DAPK1, DBF4, DBNDD1, DCDC2, DDIAS, DEPDC1B, DHX37, DIO2, DKC1, DKK1, DOK4, E2F5, ECT2, EDN1, EEF1E1, EPB41L4B, EREG, ERRFI1,
ESCO2, EZR, FA2H, FAM107B, FAM89A, FANCD2, FGFR4, FHL1, FKBP4, FOSL1, FXYD2, FZD8, GAL3ST1, GCLC, GEMIN4, GINS4, GJA1, GLDC, GLP2R, GNL3, GOT2, GPATCH4, GPRC5B, GPX2, GRB14,
GREM1, GRWD1, GSPT1, HAS3, HELLS, HGD, HKDC1, HMGA1, HMGA2, HNF1A, HNF4A, HPGD, HSP90AA1, HSPA9, HSPD1, HSPH1, ID2, IGF2BP2, IGFBP1, INAVA, INCENP, INHBB, IPO4, KIF23, KPNA2,
KRT80, LACTB, LACTB2, LAMC2, LDHA, LIMD1, LIPH, LPCAT1, LRATD2, LRRC20, MALL, MCM10, MCM2, MCM4, MEGF6, MGLL, MICB, MID1, MISP, MMD, MMP24, MTHFD2, MTUS1, MUC13, MUC3A,
MUC5AC, MYBL2, MYEOV, MYRF, NCAPH, NLN, NOL6, NOLC1, NR5A2, NUAK2, OCLN, OLFML3, OSBPL10, OSGIN2, OTUB2, PAICS, PAQR5, PARD3, PBK, PCDH9, PDE3B, PDGFRL, PDLIM5, PDXK, PEG10,
PFKFB3, PKP2, PLA2G4A, PLK1, PLS1, PNO1, POF1B, POLA1, POLR3G, PPARG, PPFIBP2, PPP2R2A, PROSER2, PRPS1, PSAT1, PTGS2, RAB15, RAP1GAP, RBM14, RBM24, RFC3, RFC5, RHPN2, RIPK4, RNF43,
RP3-461F17.3, RP5-862P8.2, RRS1, RSPO3, SACK1D, SEMA4D, SERPINA6, SFXN1, SGK2, SLC17A3, SLC25A10, SLC25A32, SLC27A2, SLC29A1, SLC5A6, SLC7A2, SORD, SPAG5, ST6GAL2, STC2, STIP1, STK26, SYT6, TCOF1, TCP1,
TERT, TFCP2L1, TIMELESS, TLE1, TLL1, TM4SF18, TM4SF4, TMC5, TMEM97, TOX3, TRAM1, TRAP1, TRIP13, TRNP1, TSPAN13, TSPAN15, UBE2G1, UNC13D, UPK1B, USB1, VAV3, VDAC1, WDR62, WNK2, WNT7B

Study: GSE148684
